# BRD-A18328003_GDC-0980_MCF7_24_h_1.11_um

Organism: Homo sapiens
Source: Harmonizome dataset LINCS L1000 CMAP Signatures of Differentially Expressed Genes for Small Molecules
Set type: small molecule perturbation
Association: gene-small molecule associations by differential expression of gene following small molecule perturbation
Measurement: gene expression by L1000 assay

Increased expression (90):
- HECA (HECA ribonucleoprotein granule regulator)
- CD44 (CD44 molecule (IN blood group))
- BNIP3L (BCL2 interacting protein 3 like)
- SPRY1 (sprouty RTK signaling antagonist 1)
- SNHG32 (small nucleolar RNA host gene 32)
- PNRC1 (proline rich nuclear receptor coactivator 1)
- QPCT (glutaminyl-peptide cyclotransferase)
- ARHGEF3 (Rho guanine nucleotide exchange factor 3)
- CREBL2 (cAMP responsive element binding protein like 2)
- SCUBE2 (signal peptide, CUB domain and EGF like domain containing 2)
- BTG1 (BTG anti-proliferation factor 1)
- PIK3IP1 (phosphoinositide-3-kinase interacting protein 1)
- NOP53 (NOP53 ribosome biogenesis factor)
- CALCOCO1 (calcium binding and coiled-coil domain 1)
- ERBB3 (erb-b2 receptor tyrosine kinase 3)
- EFNA1 (ephrin A1)
- KIZ (kizuna centrosomal protein)
- NEDD9 (neural precursor cell expressed, developmentally down-regulated 9)
- COLEC12 (collectin subfamily member 12)
- RPL22 (ribosomal protein L22)
- NAV2 (neuron navigator 2)
- CCNG1 (cyclin G1)
- FOXN3 (forkhead box N3)
- CAMK2N1 (calcium/calmodulin dependent protein kinase II inhibitor 1)
- CLEC2B (C-type lectin domain family 2 member B)
- A2M (alpha-2-macroglobulin)
- KDM3A (lysine demethylase 3A)
- CADM1 (cell adhesion molecule 1)
- CCNG2 (cyclin G2)
- RNASET2 (ribonuclease T2)
- GSN (gelsolin)
- MINDY1 (MINDY lysine 48 deubiquitinase 1)
- MGLL (monoglyceride lipase)
- KLHL24 (kelch like family member 24)
- ZNF91 (zinc finger protein 91)
- LETMD1 (LETM1 domain containing 1)
- YPEL5 (yippee like 5)
- WIPI1 (WD repeat domain, phosphoinositide interacting 1)
- SCNN1A (sodium channel epithelial 1 subunit alpha)
- HSD17B11 (hydroxysteroid 17-beta dehydrogenase 11)
- MT2A (metallothionein 2A)
- FXYD3 (FXYD domain containing ion transport regulator 3)
- AZGP1 (alpha-2-glycoprotein 1, zinc-binding)
- FABP4 (fatty acid binding protein 4)
- ERBB4 (erb-b2 receptor tyrosine kinase 4)
- MTUS1 (microtubule associated scaffold protein 1)
- 1060P11.3
- SERPINF1 (serpin family F member 1)
- ABCG1 (ATP binding cassette subfamily G member 1)
- NSA2 (NSA2 ribosome biogenesis factor)
- FOXO4 (forkhead box O4)
- RALGDS (ral guanine nucleotide dissociation stimulator)
- MT1X (metallothionein 1X)
- CX3CL1 (C-X3-C motif chemokine ligand 1)
- SOCS2 (suppressor of cytokine signaling 2)
- C1QB (complement C1q B chain)
- TPP1 (tripeptidyl peptidase 1)
- SAT1 (spermidine/spermine N1-acetyltransferase 1)
- C1QA (complement C1q A chain)
- HLA-E (major histocompatibility complex, class I, E)
- TRIM22 (tripartite motif containing 22)
- ST6GALNAC2 (ST6 N-acetylgalactosaminide alpha-2,6-sialyltransferase 2)
- MVP (major vault protein)
- SELENOP (selenoprotein P)
- TXNIP (thioredoxin interacting protein)
- FN1 (fibronectin 1)
- TNFSF10 (TNF superfamily member 10)
- ESR1 (estrogen receptor 1)
- CTDSP2 (CTD small phosphatase 2)
- CD200 (CD200 molecule)
- ADGRG6 (adhesion G protein-coupled receptor G6)
- FOS (Fos proto-oncogene, AP-1 transcription factor subunit)
- FARP1 (FERM, ARH/RhoGEF and pleckstrin domain protein 1)
- PERP (p53 apoptosis effector related to PMP22)
- HMOX1 (heme oxygenase 1)
- IFITM1 (interferon induced transmembrane protein 1)
- TFPI (tissue factor pathway inhibitor)
- NRCAM (neuronal cell adhesion molecule)
- MAOA (monoamine oxidase A)
- APOD (apolipoprotein D)
- EIF3F (eukaryotic translation initiation factor 3 subunit F)
- SERPINE1 (serpin family E member 1)
- HBP1 (HMG-box transcription factor 1)
- NT5E (5'-nucleotidase ecto)
- AMIGO2 (adhesion molecule with Ig like domain 2)
- CEACAM6 (CEA cell adhesion molecule 6)
- GBP2 (guanylate binding protein 2)
- ENPP1 (ectonucleotide pyrophosphatase/phosphodiesterase 1)
- SRPX (sushi repeat containing protein X-linked)
- EIF4B (eukaryotic translation initiation factor 4B)

Decreased expression (74):
S100A9, EBP, MCM10, RRM2, RANBP1, MYBL2, PSMC2, SDF2L1, S100A8, PSMB3, CDC25A, AGT, SMCO4, GALE, SUV39H1, HSPB8, MAK16, PRDX2, VRK1, PNP, NAT1, RPA3, HSPA14, TUBG1, ATAD2,
POLE2, TCFL5, STRA13, ACOT7, PDSS1, RAB5IF, CHORDC1, LRRC59, ZWINT, SLC7A5, MYBL1, IMPA2, PRPS1, ZDHHC6, PLK1, RFC2, RFC3, EIF4E, PKM, HSP90AA1, HMGCS1, GINS1, PCNA, MELK, CSE1L,
EIF2S1, SKP2, H2AX, RCAN2, MCAM, MCM5, HSPA8, TUBA4A, TLR4, TIMM8B, MCM4, PPIF, TRAPPC3, PSMD14, DHCR24, PSMA3, GINS2, FEN1, MCM6, EREG, CDC6, TFRC, LMNB1, CCNA2
